Organism: Homo sapiens
Source: Harmonizome dataset LINCS L1000 CMAP CRISPR Knockout Consensus Signatures
Set type: gene perturbation
Association: gene-gene associations by differential expression of gene A following perturbation of gene B
Measurement: gene expression by L1000 assay

Increased expression (250):
ALB, CEACAM1, AKR1B10, STK10, PRR7, TTN, ADH1B, FABP4, CRYAB, SPINK1, POLR2D, GSTA1, GABRP, GLUL, PHLDA1, F3, RB1, PEG10, PROM1, A2M, EEF1A2, CFI, G0S2, RARRES2, SELENOP,
CXCL12, ECM1, MYO1B, MGP, SERPINE2, S100A8, CRABP2, APOA1, KLF6, SERPINB5, ABCA8, SRSF1, FABP1, COQ8A, MMP3, IL6, SLC6A14, F12, RTN2, GPX3, C4BPB, TAGLN, ACTA1, AZGP1, AOX1,
SLC25A13, APOB, TNNC1, AKR1C2, APOH, CEACAM6, APOA2, ACTB, TUBB2B, COL15A1, MSX1, SORBS1, SERPINB1, PTGIS, PPL, SPRR3, APOC3, MX1, IFITM3, LUM, RNF128, ADH1C, NFATC3, ITIH2, ALDH1A3,
IL13RA2, RBMS1, MPO, PLA2G2A, MET, BHMT2, ATP1A2, SLCO4A1, KRT23, CANX, FRS2, HSD17B2, ACTC1, EFHD1, ALDOB, MECOM, VTN, DUSP1, PKP2, IFITM2, CDO1, RHOBTB3, CFD, PAH, LGALS4,
MT1E, SLC39A14, PLCB4, DCN, CD36, TIMP1, ORM1, FMOD, PLS3, SLC2A10, CX3CL1, TRIM22, FGF9, KANK1, RAD23B, ACKR3, GSE1, RELN, HPD, CNTN1, OASL, AMBP, BTF3P11, TIMP3, PXDN,
TICAM1, TMED9, LGALS3BP, AHNAK, MT1HL1, IFIT1, AREG, CRABP1, BST2, SERPINA3, FGFR1, INHBE, CD163, S100B, HSPB8, ACTG2, AGT, ABCB1, SERPING1, SAMD9, ABCB4, PLIN2, ZBTB35, AKR1C1, IGFBP5,
OXA1L, RAB1A, ISG15, ADIPOQ, IFI6, MPPED2, SERPINA7, HSPA5, SAA4, ELOVL2, HBEGF, MT2A, DHRS2, MT1X, KLHL41, DYNLL1, MCM2, HYAL1, CRCT1, AHSG, DSP, SEMA3C, ZIC1, BMP4, TNNC2,
CCT5, CKM, MGLL, GNA13, SPRY2, LHFPL6, ADAMTS5, MYL2, FLNA, HSPH1, CXCR4, ZC3HAV1, PCK1, IFI44L, GSN, MAP3K8, NEAT1, IFITM1, CYP2C8, H2BC5, CTSA, S100A10, WARS1, NDRG1, REV3L,
VDAC1, SLC67A1, DNAJC7, SERPINC1, OPHN1, TNNI2, CPB2, PEG3, SERPIND1, C4BPA, WNK1, PODXL, THBS1, KLF4, TPBG, TCN1, AHCYL1, MT1G, EHHADH, ISL1, CYP2C18, UGT2B4, HIRA, PCOLCE, ASPH,
FGFBP1, HSPA1A, GPX2, HEY1, FADS3, FNDC3B, SRSF5, MT1H, MFAP4, OXTR, DNAJA3, NAV2, CA2, EPB41L4B, THBS2, AKR1C3, TMPRSS11E, EIF5A, ALDH1A1, AP3D1, BTG1, ABCA1, UBR5, SPRR1A, ABLIM1

Decreased expression (249):
DEGS1, MAGEA3, MSMB, TLCD3A, ABCC4, BID, SNAP25, PPP3CA, RELB, DMAC2L, EVI2A, PRKACB, IKZF1, TMEM14B, SMYD3, CCNF, MSLN, MAST4, QPCT, BHLHE41, NLRP2, AKR7A2, CDCA4, DPM3, CSGALNACT1,
E2F2, CD9, CASP10, BIK, CDKN1B, ZBTB18, CDH6, NRGN, NVL, GMPR, ARL3, ALCAM, CYBRD1, SELENOW, NSL1, COL4A6, GNG10, FADS1, THAP12, NUDT11, RNF144A, MDK, GPX7, ALOX15B, LYRM4,
LYPLA1, PINLYP, SRGN, AMIGO2, RAB33A, CD2, AHNAK2, RAPSN, RGS10, EFNB2, STAT4, NIPSNAP2, CNIH4, UTP14A, ADRA2A, MICAL2, HLA-DMB, MAGEB2, HMGB3, TMSB15A, GSTO1, PIP, ACP3, PRKCQ, HPF1,
MMD, DCXR, LY75, GALC, CRYM, BANK1, ITGAE, DDRGK1, LOXL2, TRAPPC4, BST1, REPS2, FEZ1, RGS1, HOPX, EFHC2, WT1, TEX30, ICAM2, C1orf54, LGALS3, NXT1, SLC44A4, SPINT2, PIGK,
BTG3, FAM111A, ASRGL1, SERPINI1, APOC1, MYRF, GZMK, CMC2, SHROOM2, PLGRKT, HOXB2, ZBED2, MUC16, MCUR1, VWA5A, GPX1, PPA2, VCAM1, EAPP, SCARA3, MOSPD1, LBH, OGFOD3, ZNF226, RPS4Y1,
BBOF1, FGFR3, FDPS, BPHL, PTGES, ST18, FASN, NAT1, CXCL9, HSD17B12, TNFAIP3, LAPTM4B, FKBP3, SLC48A1, CCNE2, PAK1IP1, PLAAT4, IFT25, MELK, TOR3A, CETN2, SNRPG, PPP2R3C, TSNAX, TNFSF4,
PRIM1, TASP1, GSPT2, PAK1, CHMP6, AFF1, ZNF606, AXL, ANAPC15, CHST1, PRUNE2, CIRBP, GTPBP8, UPK1B, LSM6, SAP30, AQP3, DOCK1, CKS2, LY86, PPIE, LYRM1, FRG1, AGA, NDUFB1,
FAR2, ECI2, BASP1, CD3D, DNAJC12, ZNF124, HGSNAT, NUSAP1, PCGF2, NAAA, ERCC1, TIMM8B, SMC1A, LPAR1, OSBPL3, RPP40, CCNB2, SNHG32, IGSF6, ATP7A, SERPINB6, FAM171A1, FYB1, MACIR, YTHDF1,
EFCAB11, PLD3, CENPU, MEIS1, RGS2, ZNF239, HOXB7, WWOX, FTH1, CCN6, DCTN3, LGALS1, BAG1, PF4, AURKA, TASL, CAPG, UROD, NME4, KLF5, PRKAR2B, PDE4D, MAGED1, TM6SF1, KLK11,
IFT46, CTSK, CRIP1, CNPY3, RBM3, VRK1, CREBL2, FKBP1B, ARHGAP6, NGRN, DNAJC6, PIK3IP1, BUB3, PSMD10, KLRB1, COX7A2, NDUFB6, TMEM243, COQ2, CLDN10, MBOAT7, SETMAR, ENC1, NTS

Gene set: NMUR2
neuromedin U receptor 2. This gene encodes a protein from the G-protein coupled receptor 1 family. This protein is a receptor for neuromedin U, which is a neuropeptide that is widely distributed in the gut and central nervous system. This receptor plays an important role in the regulation of food intake and body weight. [provided by RefSeq, Jul 2008] (NCBI Entrez Gene Database, 56923)
Link: https://ncbi.nlm.nih.gov/gene/56923
